RIPK3 knockdown 96h A375
Homo sapiens, Enrichr library L1000 Kinase and GPCR Perturbations

Set type: genes differentially expressed after knockdown, knockout, mutation or overexpression of the named gene
Resource: https://clue.io/

Up-regulated or higher (300):
ABCC8, ABI2, ADAM30, ADAMTS12, ADAMTS20, ADAMTS9, ADCY10, ADCYAP1R1, ADORA1, ADRB1, AGAP2, AGGF1, AGRP, AICDA, ALG12, ANGEL1, ANGPTL8, ANKRD11, ANXA2P1, AOC2, APC2, APOL5, APP, ARHGEF4, ARNT,
ART1, ASMT, ATP8B3, ATXN2, ATXN3L, BMP5, BPY2, BTBD18, C22orf46P, CACNB1, CACNG2, CASP2, CCDC144A, CCDC177, CCDC86, CCL1, CCL13, CCNA1, CCZ1, CEND1, CERT1, CFAP410, CIC, CLDN11, CLEC2D,
COL19A1, COPS5, COX5A, CPN2, CRKL, CSNK1G1, CTNNA1, CUEDC1, CYB561, CYP11B2, CYP21A2, CYP2A6, DCAF17, DCAF4, DHRS7, DIAPH2-AS1, DIAPH3, DMRT1, DMWD, DNAAF8, DNAH2, DNAH3, DOCK3, DOT1L, DSCR4,
DYNC1I2, EDDM3A, EEF1G, EIF3E, EIF4E2, ENTREP2, EPCAM, FAABTP, FAM106A, FBLN2, FBXL14, FKBP15, FLRT1, FN3K, FOXH1, FRK, FUT9, GABRB2, GAD2, GARNL3, GAST, GCM2, GDF5, GFI1B, GFM1,
GGTLC2, GP5, GPR31, GPR37L1, GRIK3, GRIN2A, GRIN2B, GRIP1, GRTP1, GUCA1B, GUCY1A2, H6PD, HCG4B, HCP5, HCRTR1, HEXA-AS1, HIF3A, HR44, HRH3, HTR4, ICAM5, IFIH1, IFNA16, IFNA2, IFNA21,
IFNW1, INTS9, IRX4, ITGA8, ITGB1, IVD, KCNA4, KCNB2, KCNE1, KCNJ5, KIF26B, KIR2DL4, KIR2DS4, KIR3DS1, KLF17P1, KLHL27, KLHL29, KNL1, KRT12, KRT83, KRTAP2-4, KRTAP9-9, LDAH, LILRB5, LINC00574,
LOC100272228, LOC100505870, LOC389906, LOC51145, LOC647070, LOC729164, LOC80054, LRCH1, LRRC14, LSM7, MAGEC3, MAGIX, MAP3K20, MAPK4, MC2R, MCF2L2, MCOLN3, MEAK7, MED25, MEF2D, MFSD11, MIPEP, MLF2, MMP26, MNAT1,
MRPL41, MRTFA, MTHFSD, MTMR7, MTNR1A, MTRF1L, MTSS1, MZB1, N4BP2L1, NAG18, NCDN, NEU3, NGLY1, NGRN, NOTCH1, NOX3, NPDC1, NPHP1, NSUN6, NTNG1, NUBPL, NUFIP1, OPRM1, OR12D3, OR2B2,
OR2J2, OR2J3, OR3A1, OR7C1, OR7E87P, PABPC4, PACC1, PAIP2B, PCDHA5, PCDHGA11, PCDHGB6, PDE1B, PDE7B, PIP5K1B, POFUT2, POM121L2, POU4F3, PPBPP2, PPFIA2, PPP2R5E, PRKN, PRMT2IP, PRR14, PSMD4, RARS2,
RCE1, RFX3, RGS6, RNF17, ROCK1, RPE65, RPL23AP7, RPS24, RPS29, RRH, RUNX1T1, SCAND2P, SCIN, SCMH1, SIRT5, SLC22A14, SLC35E1, SLC4A10, SLC4A5, SLC9A5, SNRNP70, SNX1, SP4, SPATA7, SPG21,
SPIDR, SSBP1, SSTR3, ST8SIA2, STXBP5L, SYT12, TAF6L, TAS2R16, TAS2R3, TASL, TBX1, TBXA2R, TCHH, TCL1B, TCL6, TEC, TEX41, THPO, TMEM144, TMPRSS6, TNFSF4, TNR, TOX4, TP53AIP1, TREX1,
TRIM29, TRIM5, TRPC5, TTLL5, TTYH1, TUBB7P, UBQLN4, UBXN4, ULK1, ULK4, USP29, VEZT, VN1R1, VPS53, WBP4, WDR41, WHR1, WSCD2, ZER1, ZNF391, ZNF446, ZNF667, ZNF674, ZSWIM1, ZXDB

Down-regulated or lower (300):
ABCC6, ABCG5, ABHD8, ACADVL, ACTL6B, ACTN2, ACTR1B, ADM2, ALOX12, ANK1, ANKLE2, ANKRD49, AOX1, ARPC5L, ARRB1, ASAH1, ASF1B, ASPSCR1, ASTE1, ATF2, ATF7IP, ATP13A2, ATP6AP1, B3GNT1, BIRC5,
BORA, BORCS6, BTN1A1, C11orf58, C16orf95, C22orf31, C9orf78, CALD1, CALU, CCDC59, CD160, CD28, CD81, CDC42EP4, CDK2, CDKN2D, CLEC1A, CLSTN1, CMA1, CNBP, CNOT1, COL13A1, CORO2A, CORT, COX8A,
CRYZ, CSTF2, CTPS2, CTSB, CYCS, CYTH1, DALRD3, DAZL, DCP2, DCXR, DDX23, DEF8, DENR, DHTKD1, DNAJA1, DNAJC12, DNAJC22, DNM1L, DOLPP1, DR1, DRG2, EAPP, ECT2, EHD1, EIF4EBP1,
EMP2, ENG, EPB41, EPB41L1, ETFB, FAM163A, FAM168A, FAM66D, FKTN, FLT3LG, FNBP4, FOXJ3, FOXL1, FOXO4, FOXRED2, FRMD8, FSCN1, FXR2, FZR1, GABARAPL2, GEMIN2, GFPT1, GGCX, GID4, GLG1,
GLUD1, GMIP, GNB5, GNE, GNG12, GPN2, GRK4, GTF2A2, H1-3, H2AC13, H2AC14, H3C3, H4C1, H4C5, H4C6, HADHA, HCG26, HDAC3, HEG1, HGC6.3, HGSNAT, HLA-DQB1, HLCS, HROB, HSPA14,
HSPA8, HTR1D, IFT25, IFT52, ING4, IP6K1, JMJD6, JPT2, KATNB1, KBTBD11, KCND1, KIF22, KIFC1, KLF3, KLHL11, KRT85, LDHAL6B, LDHC, LDLR, LIM2, LIMK1, LINC00339, LIPG, LPIN2, LRAT,
LRP10, LYPLA1, MAP3K9, MAP4K2, MAPK1IP1L, MCAT, MCM10, MCM6, MCPH1, MEGF6, MFAP3, MIF, MLYCD, MMP11, MPI, MYO19, NASP, NBL1, NCAPH, NDFIP1, NDUFAF5, NECAP2, NEMP1, NFATC2IP, NOCT,
NPHP4, NR2C1, NR3C1, NUDT6, NUP160, NUP210, OAS1, ODAD2, OTULINL, P2RY6, PALB2, PCBP1, PCIF1, PELP1, PFKL, PHKA2, PIGH, PIGQ, PLA2G3, PMS2P2, PMS2P3, POLE, POLR3E, POLR3F, POPDC2,
PRKAA1, PRKAA2, PRKY, PRM1, PRPS1L1, PRRC1, PRSS22, PSMB1, PTDSS1, PTPN12, PYCR3, RAD9A, RALB, RBM15, RECQL4, RFC4, RNFT2, RNPEPL1, RNPS1, RPA2, RPS6KA1, RTRAF, RWDD2B, S100A5, SBNO2,
SCAF8, SCT, SDF4, SELENOF, SEMA4G, SEPTIN7, SFI1, SFMBT1, SFSWAP, SGF29, SH3GL1, SIPA1, SKP2, SLC12A6, SLC25A14, SLC26A6, SLC27A5, SMC2, SMYD2, SNCG, SNRNP200, SNRNP27, SNX6, SPATA6, SRD5A1,
SSX3, STAC, STAG1, STAG3L4, STK25, STRN, STUB1, STX2, STYK1, SUZ12, SYNGR4, SZRD1, TBX6, TEX13A, TFPI, TGM3, THOP1, TIMM10B, TMEM100, TMEM242, TMX1, TOM1, TOP3A, TP53TG5, TSPAN4,
TWF2, TXNDC15, TXNDC9, UCHL5, UCP3, UFSP2, URB2, USP19, UTRN, WRAP53, WWC3, ZBTB48, ZC3HAV1, ZDHHC18, ZNF197, ZNF257, ZNF32, ZNF324, ZNF33B, ZNF484, ZNF639, ZNF671, ZNF675, ZNHIT6, ZZZ3
